# Cell-essential genes in A2780

Organism: Homo sapiens
Source: BioGRID ORCS
Library: Human CRISPR Library v.1.1 (CRISPRn, knockout, Cas9)
Format: Pool, negative selection
Genes scored: 17995
Analysis: BAGEL
Hit criterion: Score.1 (Bayes Factor) > 0.0
Study: Behan FM (2019), PMID 30971826

Genes with a Scaled Bayesian Factor (BF) greater than 0 were identified as fitness genes (hits) for this cell line in this CRISPR screen. The modified BAGEL analysis computed gene-level BFs by the sgRNAs by averaging them instead of summing them. A 5% FDR threshold was used.

Hits (1572):
H2BC15, RPL18, RPL37A, SOD1, ATP5F1D, UBA52, LAS1L, IPO13, RPL17, GINS2, ARL2, SNU13, PRPF31, WDR33, MARS1, SMC6, RANGAP1, CDC23, GTF2A2, WDR18, DKC1, RPS8, CDC16, UXT, USP17L5,
UBL5, TOP2A, SNRPF, SNRPE, PRELID3B, SF3B5, RUVBL2, RSL24D1, RRN3, RPS7, RPS4X, RPS3, RPS28, RPS12, RPS11, RPL7, RPL36, RPL34, RPL32, RPL27A, RPL23A, RPL19, RPL18A, RPL13, RPAP1,
RCC1, RAN, PRPF38A, PRELID1, POLR2L, POLR2A, PLK1, PLGLB2, PHB1, NPIPA5, NARS1, MRPS21, MAGOH, KIF23, IMP3, HSPA9, HNRNPL, H2BC7, H2BC3, GTPBP4, FAM86B1, ELL, EIF4E, DHDDS, DDX21,
INTS11, CPSF3, COPS5, CDC27, BIRC5, BANF1, ATP6V0D1, ATP5PB, ATP5F1A, TBL3, EIF4A3, USP39, CINP, RTF2, SPC24, NIFK, SNRPA1, CHMP2A, RPL31, RBM17, PRMT1, RPL15, EFTUD2, IGBP1, SNRPD3,
NUCLEOLIN, RPS21, BCL2L2-PABPN1, TIMM10, RPL38, PSMA2, ATP6V0C, YARS1, H2BC9, LTO1, AURKB, HJURP, PSMA3, GNB1L, PSMB4, CSE1L, NUDT21, MDN1, EIF6, SNRPD1, TUFM, PPWD1, TIMM13, WDR43, RPL7L1,
RBX1, PLK4, RPL36A, ATP2A2, TSR2, CRNKL1, ACTR10, RPL6, SF1, TBCB, CENPW, TARDBP, MAK16, DDX54, PHB2, RPS20, RPS14, XAB2, SSRP1, POLR3B, POLD1, EEF2, CLP1, RRM1, GTF2B,
VMA22, PSMB3, RPL11, PCNA, PUF60, TRAPPC3, ESPL1, TTC4, PRMT5, SMU1, GPN2, POLR2G, SF3B6, DDX56, RPS23, POLR2F, EIF2B5, MAD2L1, RPL5, BRF2, UFD1, RPS5, HNRNPK, DDX39B, VPS25,
KAT8, RIOK2, METAP1, NPM1, H3C13, GPKOW, NSF, LUC7L3, VPS28, NOP16, TIMM9, TUBA1B, ANAPC10, MTBP, PRPF40A, RPL23, NXT1, PSMB5, ATP5F1C, SRSF7, ATP6V1A, TTC1, NCAPH2, RPS15A, YBX1,
EIF1AX, POLR3A, NSA2, LYRM4, EIF5A, SRSF3, POLR2H, DYNC1I2, SARS1, DARS1, UTP18, ANKLE2, PSMA7, POLRMT, ECD, UBE2I, PWP2, CHMP6, SNUPN, SEC61A1, POLD3, PPP2CA, PPP4C, CENPA, UTP20,
NCBP1, ABCE1, RIOK1, ALG2, TONSL, KIF11, CIAO3, RPS15, RPL26, SNRNP25, GINS1, RPS27A, NCAPG2, RPA3, MED6, NOB1, FIP1L1, GABPA, RPP38, RABGGTB, NDC1, LARS1, ANAPC1, MCM7, WDR77,
HSPA8, SACM1L, SAE1, ARIH1, PAK1IP1, DDX20, CARS1, PCID2, EEF1A1, CDK1, ERH, RFC5, UBTF, CTCF, GRWD1, ABCB7, RRP9, RBM14, IFNA21, HSPD1, CCNK, OGT, PSMA5, RPS19, LSM4,
GEMIN6, DDX47, CDK9, NOP56, UTP15, NUP155, MCM5, SKP1, CRCP, RAE1, ALG14, NMT1, HYPK, ECT2, RPL21, LSM5, MED11, PSMG4, WDR1, CDK4, VMP1, NOL10, POLR3K, TOMM22, TRMT112,
RPS9, NAPA, PAFAH1B1, TXNL4A, SLC25A3, POLR1C, NAA20, ERCC3, SNRNP35, NOP58, ATP6V1E1, ATP5PO, CDS2, RPLP1, SRBD1, DDB1, WDR82, NDUFB3, NGDN, PAM16, LCE1A, PRC1, DDX51, HSD17B12, DBR1,
SON, NPLOC4, TERF1, CDC20, MFAP1, RPL27, CDT1, EIF2B3, GTF2H2C, U2AF1, PRPF19, TARS1, PREB, FAM133B, TUBGCP3, NUBP2, PSMD7, SS18L2, SRRT, SPC25, ATP5PF, EIF3A, POP4, PSMC4, COPS6,
WDR12, EIF3D, PNPT1, EIF2B4, RPL13A, NDUFC2-KCTD14, SNRPD2, WDR75, PFDN5, RRS1, CDC45, TUBG1, MCM6, BRF1, RPS6, SRSF1, CHCHD4, PRPF8, CDC123, NPAT, VDAC1, INTS9, RUVBL1, RPL8, RPS24,
XRCC5, PSMB2, POLR2D, ATP6V1D, RPSA, CENPM, SUPT16H, OIP5, INCENP, FARSB, DAD1, RBMX, SLC35B1, NOL9, GTF2E1, GTF3C2, TOP1, ETFRF1, TP53RK, SMC5, LSM7, RPL3, EXOSC2, CCT3, DTL,
THOC5, RPF2, MED20, PCBP2, PFDN1, RAD51, DNM2, RPL14, GTF3C5, NOC4L, PPIAL4G, PPIL4, PLRG1, DAP3, RGPD6, NUP93, DHX9, GABPB1, CTDP1, NUBP1, TOP3A, CSNK1A1, DMAC2, DNAJC11, ATXN10,
DDX10, BYSL, PABPC1, RTEL1, NOL12, NAT10, TUT1, EEF1G, PIAS4, NUS1, DNAJC19, EIF4A1, KARS1, POLR2B, MRPL32, GOLGA6A, CDC6, SRP19, DUT, AK6, PPIL2, EIF3F, UBE2D3, MRTO4, ETF1,
MDM4, PDCD7, KRTAP5-8, PSMD13, CPSF2, KRTAP5-10, ELP3, DONSON, TUBB, NOPCHAP1, MRPS10, CTAGE9, MEPCE, SF3B3, RARS1, SUPV3L1, GEMIN5, GNL3, DMAP1, CCT8, SNRPB, CCT6A, CHAF1B, KDSR, ATP5MG,
PSMG3, EIF1, HAUS4, HAUS1, ATP6V1C1, RPL28, IFNA1, TSEN34, HAUS7, ATP6V1G1, DHX37, RPS13, SUPT6H, AAMP, TUBGCP6, TINF2, PSMC6, GARS1, WDR70, GINS4, TOMM40, POLR2E, CCT5, POLR2C, NAA50,
NCBP2, EXOSC7, POP1, SEM1, PDCD5, CSNK2B, PSMB6, PNO1, DDX6, SPDL1, NXF2, H2AC14, XRCC6, DDX17, PWP1, NOP10, PCBP1, RPA1, MFN2, RFC4, RINT1, EIF3I, XRN2, NUDC, LONP1,
ALDOA, RPL10A, NDUFA11, SPICE1, RPL30, RNGTT, SEC61G, CDC5L, PES1, PKMYT1, RTL8B, PSMB7, CHERP, MIB1, SF3B4, LCE1F, ATP6V1B2, RSL1D1, INTS2, NIP7, RACGAP1, PTPN11, CCT2, DCTN2, KIF20A,
TRA2B, PFDN2, RMI1, RRP1, CSTF3, YAE1, RBBP5, ALG11, CDC7, OSGEP, UBB, DHX36, HEATR1, MTERF3, POLR1F, TMSB4Y, GNG4, MRPL13, UPF2, NEDD8, POLR2I, WDHD1, FNTB, FARS2, ATL2,
UBE2M, EPRS1, ANAPC4, COPZ1, SRSF2, SNAPC2, DHPS, PIK3R4, MZT1, NLE1, ATP6AP1, RFC3, HINFP, NUP43, GFER, CDK7, SSU72, ATP6V1H, IMP4, TTF2, NSMCE2, TAF13, NOL7, TPT1, RHEB,
TRNT1, ZCCHC9, CLTC, THOC3, AFG3L2, ATRIP, MAX, RPP30, ZPR1, TIMELESS, ILF2, NCAPD3, FERMT2, COPA, RPS10, NABP2, GAK, PDCD11, POLA2, ANGPTL5, MCM10, NOP14, APIP, MED4, MCM2,
VCP, EED, NDUFA13, MRPL34, NDOR1, PFDN4, SAP30BP, CKAP5, DDX18, SPOUT1, AARS1, SNAPC3, ARCN1, DHX16, BOP1, TUBD1, RPS18, SRPRA, NVL, DEFB108B, THOC2, SF3A3, EIF2S1, SMC4, RPS2,
RPL35A, MED28, EIF2B2, GEMIN7, NUP50, LIN52, TMSB15A, UBE2N, GPHRB, KPNB1, NFYB, COPB2, MRPS12, H2BC4, PNN, CDIN1, POLR1B, CCNH, CENPK, TRAPPC11, BUD23, RRM2, TICRR, TTI1, H3C14,
ALG1, SRP54, BUB3, GPS1, TAF1B, SDAD1, TMEM242, RNF20, KRTAP4-11, MSTO1, GTF2IRD2B, EXOSC4, CAPZB, UTP4, DOHH, H2BC13, MTFMT, EXOSC9, TAF6, MPHOSPH10, TXN, RPL35, BANP, SDE2, DDX23,
MCPH1, USPL1, YJU2, ANXA1, POLE, ERCC2, BRIX1, UTP25, SBDS, BRMS1L, CCDC137, GPN1, DDX41, SNRNP27, ACTR1A, NRF1, MDM2, GEMIN4, GET3, MCM3AP, CCT7, VMA21, ATP6V1F, CFLAR, TIMM23,
CIAO2A, POLD2, NEDD1, HMGCS1, NUDCD3, RBMXL1, POLR1H, PRPF38B, POTEJ, SNAPC1, PSMD4, GRXCR2, TAF1, UBA1, LIAS, ALG13, PABPC1L2B, TSPAN31, NUF2, KIF4A, BNIP1, USP7, CFAP298, FARSA, PARL,
NUFIP1, DHFR2, MRGBP, DCTN3, HAUS5, TWNK, GATB, ENY2, DCTN5, WDR25, COPS2, EIF3B, PA2G4, PISD, RPL12, NFYC, MPHOSPH6, POLR1E, CRCT1, GRPEL1, URB2, ZMAT5, SUMO2, RDM1, ESF1,
RPA2, PMF1-BGLAP, TFAM, MRPS14, NOL6, GADD45GIP1, PHAX, RBM19, ZBTB35, NAA10, SNW1, RPN2, GNL3L, STX18, LSM10, TPX2, CDC73, TIMM22, FCF1, WARS1, MRPL57, MCM3, RPAP2, CHD1, NCAPG,
MRPS25, RPS16, RFC2, U2AF2, MRPL27, EIF5, TRAPPC8, HDAC3, TRAPPC5, LSM3, ARMC7, UBA2, PSMA4, TRAIP, TRIAP1, IQCC, TTI2, BUB1B, ZFP28, DDX27, TUBGCP4, CHEK1, C19orf53, MRPL41, RTCB,
OGDH, GGTLC2, MRPL17, NUP98, SRP68, TAF1C, TPRKB, PPAN, TNP1, MED30, SFPQ, UTP6, ARF4, NHP2, ACTR2, RPUSD4, ANAPC5, CWC22, VPS18, H4C14, PSMD2, NUP133, SYMPK, GUK1, KIN,
INTS3, SDHD, ELAC2, VIRMA, STN1, RMP64, RBBP8, KANSL1, MED21, HNRNPA1, THAP5, CLNS1A, WDR3, LCE1E, LSG1, CEBPZ, SEC13, RCL1, DYNLRB1, H2AC15, LCE2A, ACIN1, PRDM10, CDIPT, DNM1L,
TANGO6, INTS4, SCO2, ZNF587, PIK3CA, SIN3A, TTK, GTF3C1, MAP1LC3B, PPT2, MTCH2, TSR1, POM121C, TBCA, CENPI, LTV1, ODF1, RPL37, RALGAPA1, ACER1, DDX52, TIMM44, 729574, GTF2F2, H2BC8,
RPP40, SURF6, RPLP0, EXOSC5, TMA16, ADAR, TXNL4B, H2AC17, PTPMT1, DCLRE1B, TSG101, GOLT1B, RFT1, MCM4, VPS45, TRMT5, PCDHGB2, RNF103-CHMP3, HAUS6, CSNK2A1, EIF1AD, CIAO2B, PDRG1, C2orf76, EIF3M,
RHEBL1, MED27, BRAP, ORC4, ZNF335, LSM6, COMMD4, TTC27, MRPL28, RAD51C, UTP11, CPSF1, SBNO1, XRCC3, ALYREF, PHF23, VBP1, PSMD11, SCFD1, ASH2L, MRPS18C, COG3, MANF, SRP9, NOP53,
ISG20L2, TUBA1C, TRRAP, SNRPG, HELLS, BGLAP, NDUFS8, OSBP, WDR5, MAD2L2, BRD4, TOMM70, MRPS31, GEMIN8, MRPL36, THAP1, TUBGCP2, MRPS27, H2BC6, ZNHIT3, MRPL55, SUZ12, DNLZ, TUBE1, MYBL2,
COX5A, SGO1, MIS18BP1, NCAPD2, POP7, PTPN23, LAGE3, TPR, HCFC1, INTS8, GFM1, GSTM1, QARS1, WEE1, MYC, NDRG3, RNF11, ERGIC2, ADSL, POLR3C, XRCC2, DPH3, MED31, EXOSC3, PSMC3,
BCCIP, PDZD9, PPP2R2A, DYNC1H1, AIRIM, RPE, GMPS, CHMP5, MRPS33, SPCS2, H2AC6, SMC2, WDR73, NOC2L, SSX2, YKT6, PTGES3L-AARSD1, TEDC1, RHOQ, TEFM, MRPL45, OTUB1, AQR, DNAJC17, INTS1,
RRP12, MRPL44, FAM171B, RPL4, RBSN, EXOSC8, CTBP2, MCMBP, NELFCD, RANBP2, COPS4, USP5, COX17, RBM8A, SRCAP, GCSH, RGS13, AURKA, KRR1, MRPS16, SEH1L, ZNF780B, HYOU1, ORC5, NPL,
NRDE2, TAF1D, ORC1, MIA2, PQBP1, POLR1G, DEFB129, MTREX, EIF2S3, CUL3, USP37, RPL7A, ANLN, TIMM29, VCY, MT1H, CHAF1A, RBMX2, MT1E, ATP6AP2, ALCAM, EXOC4, GRB2, PSPC1, CA11,
KIAA1143, PRPF6, HAUS3, SPCS3, DPY30, NUP160, TELO2, POU2F1, ATP5PD, RACK1, DDOST, SMNDC1, ATP1B3, MRPL10, ILF3, ACTB, AFG2B, PTTG1, SAP18, TRMT6, GTF3C3, CHCHD2, DARS2, ATOX1, NDUFA1,
DNAJA3, ACTR6, ACSL5, NIPBL, ATP23, MBTPS1, HSF2, KRTAP5-6, FBL, WDR36, MRPS34, ABT1, MRPL43, RNPC3, PDE6H, POLE2, AKR1B15, COX7C, BLOC1S6, KRTAP5-11, FDXR, METTL16, METTL15, NDUFS1, SSB,
ZNF98, BTC, BMPR1A, GPHRA, MRPL14, RBBP6, GMPPB, RRP7A, ACTG1, RRP15, CMTR1, HNRNPH1, ERVW-1, DHX30, SART1, COA5, CLGN, VPS50, EIF5AL1, NELFB, ATP5F1B, FNTA, PSMD6, CEP55, TUBG2,
KANSL2, CMC1, PPP1R12A, ZNF93, MARCHF5, TVP23C-CDRT4, GGTLC1, MTG2, MRM2, FKBP1A, MRPS6, AIFM1, LRRC1, MVD, PYURF, VTI1B, EWSR1, CTNNBL1, TBC1D3F, KRTAP4-4, CMPK1, CIRSR, DTYMK, CDAN1, TOPBP1,
DHX8, SLU7, FTSJ3, CIAPIN1, MEMO1, RBM25, PLEKHG4, NARS2, UQCRQ, H2BC18, ATG9A, RAB1A, B4GALT4, GLRX5, RPP21, SRRM1, NDUFAB1, EIF5B, NDUFA3, RNF113A, EBNA1BP2, TDP2, AP2S1, ZNF492, TNPO3,
MRPL3, EXOC3, H2AC16, TFB2M, LCE2C, MT1M, RMP24, RPL22, NAA30, AHCTF1, TIPIN, ZWINT, NUP85, TSLIG3B, MED18, CLSPN, BCAS2, VARS1, MIS12, ZNG1A, MRPS7, EGR2, METTL17, HTATSF1, FSAF1,
THOC7, ADGRE1, ZNG1C, DDX5, MRPS5, UBE3A, COX4I1, KNL1, RTRAF, WDR55, KRTCAP2, FAM32A, PSMA6, SKA2, TRAPPC1, GINS3, POGZ, SRFBP1, NDUFA5, SCAP, ERLN, FAM25A, NDC80, MTRF1, SNRNP200,
IPO7, SASS6, HSP90AB1, IARS1, DCP2, NAPG, HSPE1, INTS5, SF3A1, COPE, URB1, TBCD, PIN4, FCGR1BP, TBC1D10C, TMEM243, PSMC1, SPRTN, TRIM49D1, TAF2, LGALS9C, TACC3, POT1, AK4, PRPF3,
ATP5IF1, DPPA3, KLRC2, AP1G1, AFG2A, SKIC8, HMGA1, LCE2D, EFNA3, DNTTIP2, NSMCE3, ANG, TAF7, ZNF443, CEND1, AKR1D1, PSMD3, UBE2V1, LAMTOR3, DENND10, AP1S2, HNRNPA2B1, PPP1R11, DDX59, KTI12,
ACTR5, MRPS18A, SAMM50, ZNF574, BECN1, GTF2E2, POLR3F, TTF1, RAD17, CENPC, DAP, ZNF839, MCTS1, UBE2NL, KNTC1, NDUFB9, ELOB, IFITM3, MCRS1, HMGCR, MAP3K7, LDB1, ADAP2, RNF40, PARP11,
NDUFB7, ITGAV, ZNF714, HUS1, SUPT5H, WARS2, SLC25A38, MIS18A, AMDHD2, MRPS11, GET1, POLR3G, KRT8, HSCB, LETM1, UBAP1, MITD1, INO80, VPS16, DENR, SLBP, DGCR8, RPAP3, CACTIN, NOP9,
RBM28, PMPCB, RIPK3, NFS1, EXOSC6, IPPK, GGPS1, CCDC86, FDX1, EIF3E, ARL4A, RWDD4, GPN3, MPHOSPH8, SF3A2, RMND1, COPS8, ABCF1, DIS3, AFF4, GIPC3, GNL2, GTF3A, GTF2A1, POLA1,
CDK11A, BOLA3, TAF1A, SH3BP5L, TUBB2B, CPSF6, RPF1, PFDN6, HNRNPC, ZNF830, MRPS26, HARS1, DHX33, CENPN, NAA25, NAMPT, DDX24, CKS2, BAP1, PIGY, ELP4, ALG6, VMA12, DNAJA1, ENSA,
RAB41, CDK2, NELFE, DCUN1D5, ISCA2, SYF2, NME1-NME2, COQ4, UBXN4, CD48, KRT83, CWF19L2, EPM2A, PPP3CB, CDC37, REV3L, PRIM1, LENG8, ADAT3, TFIP11, GSPT1, PPP1R7, COX6C, LRPPRC, NUMA1,
MRPL54, GET4, NDUFV1, TAF12, FGG, COQ2, ATP5MJ, H2BC11, MED22, POMP, CFI, MPPE1, ARMC5, CRIPTO, CSTF1, POLQ, ZNF212, MRPL21, TSFM, ALG10B, ABLIM1, RAD9A, IK, PSMD14, YRDC,
SULT1A1, BTF3, RPP14, RPLP2, PINX1, TFB1M, DHX15, NKAIN2, PRR5-ARHGAP8, ELP2, SLC25A5, MMS19, H2AC4, EFL1, TMEM68, ELP6, ZNF705D, SNRPB2, NFU1, UQCRC2, MVK, LGALS9, KRT86, GNPAT, AARS2,
ZNF175, H3C15, PIK3C3, MFSD11, SLC43A3, TEX10, WDR41, BCS1L, GTF2H4, NOTCH2NLA, BRAT1, URI1, NT5C3B, PTDSS1, MCCD1, CCAR1, NKAP, UGP2, ALDOC, PAICS, TMED10, DSTYK, PRB4, ZNF10, PSME2,
TAF10, KIF18A, PABPN1, IARS2, MNAT1, ELP5, TUBGCP5, BCLAF1, TIMMDC1, RHBDD1, TCEAL4, SKA1, U2SURP, RC3H1, SESN3, NDUFAF1, KCNAB1, LPA, KDM5A, PACS1, MSH2, ZNF300, NDUFAF8, DDX49, DROSHA,
NR2C2, MRPS35, BRD7, ARHGAP19, C6orf47, SMURF2, DSCR4, MT1B, CDC42, PCDHB14, C12orf75, NUP153, MT1A, DDX46, ZNF407, OGA, USP10, NUP62, SUCLA2, WFDC9, BACC1, DPP4, POLR1D, EIF3C, UBE2L3,
LIMS1, XPO1, RNPS1, ZNF790, SARS2, SLC39A7, RAD23A, HNRNPF, WDR74, UBE2J2, DPAGT1, ACAP2, RPS19BP1, AATF, PTMA, MRPL16, CENPH, ARPC4, FBXW10B, HAPSTR1, PSMD12, RPN1

Cells: A2780 (Ovarian Cancer Cell Line)
Setup: Timecourse, 14 Days
Phenotype: cell proliferation
